Organism: Homo sapiens
Source: CM4AI KOLF21J CRISPRi Gene Perturbation Atlas, Harmonizome

Up-regulated genes (251):
AASDH, ABCA6, ACYP2, ADAD2, AGAP2, ALDH3A1, ALOXE3, ANKRD34A, ANKS4B, ANXA13, APOA2, APOL6, AQP10, AQP8, ARHGAP20, ARPC4, ARSF, ART1, ASGR2, B4GALNT1, BUB1, C1orf141, C1orf159, C1orf232, C1QTNF1,
C1QTNF9, C2CD4A, C5orf46, C8orf89, CABCOCO1, CABS1, CALHM5, CBLN2, CCDC116, CCDC160, CCDC166, CCDC185, CCDC187, CCL27, CCR3, CD5, CD79A, CGB2, CHRNB3, CHRND, CHRNG, CIMIP2B, CIROP, CLEC5A, CMAS,
CNTF, COL22A1, COL6A2, COQ4, COQ7, COX14, CPN1, CSAG3, CST7, CTLA4, CWF19L1, CX3CL1, CXCL1, CYP3A4, CYP4A22, DCAF1, DCAF10, DCST1, DIRAS2, DIRAS3, DRD5, EDA, EFCAB8, EI24, ELAVL4,
EPS8, ERMN, ERV3-1, ERVV-1, EXOC1, F2RL3, FAM221A, FBXO40, FGF10, FNDC1, FOXA1, FUNDC1, FXYD4, GABRA6, GASK1B, GBP6, GDF9, GDPD3, GJA3, GOLGA6D, GP1BB, GP2, GPR142, GPR6, GPR61,
GPR62, GPR83, GREM2, GRM7, GSTM4, HEPHL1, HES7, HPX, HSD3B2, HTD2, IL17B, IL1RAPL2, IL27RA, IL40, IL5, IRF4, ITFG1, ITGAX, KAT5, KCNA7, KL, KLHL1, LCN12, LEMD3, LEP,
LKAAEAR1, LMNTD1, LMX1B, LOC107986837, LOC124906010, LRRC25, LRRC43, LRRD1, LSP1, LYSMD3, MAGEB2, MATCAP2, MBD3L3, MCMBP, MFAP4, MFF, MGAM2, MLC1, MPPED1, MPV17L, MR1, MRLN, MROH2A, MS4A14, MTNR1B,
MUC15, MYMK, NANOS2, NKPD1, NMUR2, NPIPA2, NPIPA8, NPPA, NR1H4, NRN1, NT5C2, ODAD3, OR2A1, OR2A12, OR2AJ1, OR51I2, OR51L1, OR52E6, OR52K1, OTOF, OTOP2, OTUB1, OTULINL, PAX6, PBOV1,
PCDHA8, PCDHGB2, PDE4B, PDF, PEDS1, PLSCR4, PLXND1, PPARA, PRICKLE4, PRODH2, PRR18, PRSS41, PTPN1, RAB3C, RASSF6, RASSF8, RAX, RBFOX2, RBP4, REN, RGR, RGS4, RHOJ, RP1, RPLP0,
SCML1, SCRT2, SFTPA2, SFTPB, SLC22A11, SLC35G6, SLC6A20, SLC9A4, SMIM31, SMPD1, SNRNP48, SNURF, SOWAHB, SPACA3, SPACA5, SPAG4, SPINK6, SPMIP10, STMN4, SYCP2, SYNE3, TAF9B, TAS2R41, TBC1D3I, TGM4,
TKT, TLK1, TLR8, TMC5, TMEM235, TMPRSS15, TMPRSS9, TNFRSF9, TNFSF4, TRIM50, TSC22D2, TSSK4, UBE2J1, UBQLNL, UCP1, UMPS, USP21, UTS2B, VSIR, WFDC11, WNT7A, ZBED8L, ZBTB25, ZC3H11D, ZCCHC12,
ZNF185

Silenced gene: STARD3NL
